Gene list: Cepharanthine_COLO 205
Species: Homo sapiens
Database: Harmonizome dataset Tahoe Therapeutics Tahoe 100M Perturbation Atlas
Description: Cepharanthine perturbation in COLO 205 cell line (Tahoe Therapeutics)
Set type: drug perturbation
Association: gene-drug perturbation associations by differential expression of gene following drug perturbation
Measurement: gene expression by RNA-seq

Increased expression (100):
FTH1 SMAD3 LMO7 MACC1 B4GALT5 EXT1 LRCH1 AKAP13 CTNND1 ATP11A SIPA1L2 SPTBN1 MLPH DSCAM MGAT5 MYH9 SCD TRIM2 SPATA13 EPS8 STK24 BCL2L1 MYO1E STS ERBIN
PADI1 ATP10B LPP TJP2 ASPH TMC5 DNAJC15 LCN2 ETV6 JUN APP SDC4 FHL2 DUSP10 CEMIP ARHGAP5 CTBP2 AREG ANXA2 HIVEP2 TMPRSS4 EZR MAP3K5 EPHB2 NPEPPS
RNF213 SHB MSI2 YWHAZ SLC16A3 FZR1 SUPT6H TRIO FNDC3B SLC2A1 PRELID2 CHST11 PPP1R15A PARP4 KLF5 UBR5 ZHX2 PLAUR SMURF1 EPB41L1 HLA-B IGF1R OAS1 NFAT5 DNAJC5
SEPTIN9 ACTN4 VCL ARHGEF10L MYO5B ZC3H13 TMED9 ADAM10 ATP2C2 MAP4K4 ADM KIF13B DOCK1 TNFRSF21 DOCK5 VEGFA TSC22D1 DIP2B UBE2H NKD1 HNRNPU RHPN2 NCOR2 BAIAP2L1 PRKCA

Decreased expression (100):
- GAPDH (glyceraldehyde-3-phosphate dehydrogenase)
- B2M (beta-2-microglobulin)
- HSP90B1 (heat shock protein 90 beta family member 1)
- PERP (p53 apoptosis effector related to PMP22)
- IFI6 (interferon alpha inducible protein 6)
- LYZ (lysozyme)
- PARP14 (poly(ADP-ribose) polymerase family member 14)
- PDIA3 (protein disulfide isomerase family A member 3)
- EGR1 (early growth response 1)
- RPS6 (ribosomal protein S6)
- IFI27 (interferon alpha inducible protein 27)
- PABPC1 (poly(A) binding protein cytoplasmic 1)
- RPLP1 (ribosomal protein lateral stalk subunit P1)
- EIF1 (eukaryotic translation initiation factor 1)
- PLSCR2 (phospholipid scramblase 2)
- N4BP2L2 (NEDD4 binding protein 2 like 2)
- STAT1 (signal transducer and activator of transcription 1)
- XAF1 (XIAP associated factor 1)
- PKM (pyruvate kinase M1/2)
- RHOBTB3 (Rho related BTB domain containing 3)
- DDX60 (DExD/H-box helicase 60)
- IFIT3 (interferon induced protein with tetratricopeptide repeats 3)
- IRF1 (interferon regulatory factor 1)
- RPL34 (ribosomal protein L34)
- EIF2AK2 (eukaryotic translation initiation factor 2 alpha kinase 2)
- C6orf132 (chromosome 6 open reading frame 132)
- PLA2G2A (phospholipase A2 group IIA)
- DNAJC3 (DnaJ heat shock protein family (Hsp40) member C3)
- SP100 (SP100 nuclear body protein)
- INTS6 (integrator complex subunit 6)
- DSTN (destrin, actin depolymerizing factor)
- ZMYND8 (zinc finger MYND-type containing 8)
- CST3 (cystatin C)
- S100A10 (S100 calcium binding protein A10)
- SYNE2 (spectrin repeat containing nuclear envelope protein 2)
- EPSTI1 (epithelial stromal interaction 1)
- RPL35A (ribosomal protein L35a)
- NPSR1 (neuropeptide S receptor 1)
- S100A6 (S100 calcium binding protein A6)
- HCN1 (hyperpolarization activated cyclic nucleotide gated potassium channel 1)
- ERO1A (endoplasmic reticulum oxidoreductase 1 alpha)
- LOC112694756 (uncharaterized LOC112694756)
- DDX60L (DExD/H-box 60 like)
- RPL21 (ribosomal protein L21)
- RPLP0 (ribosomal protein lateral stalk subunit P0)
- RIGI (RNA sensor RIG-I)
- ZSWIM6 (zinc finger SWIM-type containing 6)
- NT5C3A (5'-nucleotidase, cytosolic IIIA)
- NUCB2 (nucleobindin 2)
- RPLP2 (ribosomal protein lateral stalk subunit P2)
- TOP2A (DNA topoisomerase II alpha)
- HSPA5 (heat shock protein family A (Hsp70) member 5)
- RPS27 (ribosomal protein S27)
- RTN3 (reticulon 3)
- DIAPH3 (diaphanous related formin 3)
- TM4SF19 (transmembrane 4 L six family member 19)
- ERRFI1 (ERBB receptor feedback inhibitor 1)
- ARID4B (AT-rich interaction domain 4B)
- ARHGAP26 (Rho GTPase activating protein 26)
- ATF4 (activating transcription factor 4)
- C6orf62 (chromosome 6 open reading frame 62)
- ZC3HAV1 (zinc finger CCCH-type containing, antiviral 1)
- UBE2B (ubiquitin conjugating enzyme E2 B)
- IFIH1 (interferon induced with helicase C domain 1)
- ENO1 (enolase 1)
- P4HB (prolyl 4-hydroxylase subunit beta)
- PARP9 (poly(ADP-ribose) polymerase family member 9)
- NDRG1 (N-myc downstream regulated 1)
- EHF (ETS homologous factor)
- PTMA (prothymosin alpha)
- TRIM25 (tripartite motif containing 25)
- RPS23 (ribosomal protein S23)
- BPTF (bromodomain PHD finger transcription factor)
- HMGB1 (high mobility group box 1)
- POTEF (POTE ankyrin domain family member F)
- PDIA6 (protein disulfide isomerase family A member 6)
- RPS8 (ribosomal protein S8)
- LDHA (lactate dehydrogenase A)
- BLZF1 (basic leucine zipper nuclear factor 1)
- APOL6 (apolipoprotein L6)
- CBFA2T2 (CBFA2/RUNX1 partner transcriptional co-repressor 2)
- GCLC (glutamate-cysteine ligase catalytic subunit)
- GPRC5A (G protein-coupled receptor class C group 5 member A)
- HSP90AA1 (heat shock protein 90 alpha family class A member 1)
- RPS19 (ribosomal protein S19)
- CTSD (cathepsin D)
- SQSTM1 (sequestosome 1)
- LOC102724023 (glutamine amidotransferase class 1 domain containing 3B)
- SPINT2 (serine peptidase inhibitor, Kunitz type 2)
- AKAP9 (A-kinase anchoring protein 9)
- IFITM3 (interferon induced transmembrane protein 3)
- YWHAB (tyrosine 3-monooxygenase/tryptophan 5-monooxygenase activation protein beta)
- NFKBIZ (NFKB inhibitor zeta)
- MTDH (metadherin)
- IRS2 (insulin receptor substrate 2)
- VDAC1 (voltage dependent anion channel 1)
- RPS28 (ribosomal protein S28)
- CSTB (cystatin B)
- UFM1 (ubiquitin fold modifier 1)
- RPL7 (ribosomal protein L7)
